Gene list: Transdifferentiation Resistance Castration-Resistant Prostate GSE92721 6
Species: Mus musculus
Database: Enrichr library RNAseq Automatic GEO Signatures Mouse
Study: GSE92721
Set type: genes differentially expressed between conditions of a GEO RNA-seq study

Up-regulated or higher (250):
Shisa5 Lrrc31 Il1rn Klf5 Tjp3 S100a11 Acp5 Gsto1 Itgb4 Kcne3 C2 Plekhb2 St3gal4 Pstpip1 Mtmr11 Mtss1 Cd300c2 Igfbp3 Ckmt1 Hnf4a Rel Psmb8 Fxyd3 Clec2e Steap2
Tmem63a Fblim1 Kif21b Ltbp2 Myo1e Abcg1 Stim2 Tmprss4 Myl12b Arl4c Atp10b 2200002D01Rik Ly6a Ermp1 Cx3cl1 Arhgef40 Mkrn2os Arhgef2 Frrs1 Ca8 AIM1 Abhd17c Mpeg1 Thbs1 Casp1
Muc13 Pmaip1 Panx1 Sgpl1 Cldn7 Akr1b8 Adcy8 Znrf1 Nfkbie Reg3b Nr1i2 Pklr C4b Dock8 Specc1 Plec Meis3 Barx2 Plxna1 Ephb3 Tpm3 B4galnt2 Tbl1xr1 Trim58 Pde7a
Plekha2 Sack1e Xdh Relb Gpr137b Onecut2 Gsdmc2 Laptm5 Wfdc2 Anks4b Nupr1 Traf4 Slfn4 Acer3 Steap4 Por Noxo1 Ptgfrn Lad1 Gch1 Eno1 Vill Prmt2ip Btg2 Csf1r
Casp4 AA986860 Mgat5 Slc40a1 Tlr2 Krt4 Neurl3 Gm38356 Nbeal2 Ncf1 Zfp36l2 Mapk13 Lgals4 Pon3 Ralb Dmbt1 Mvp Gm12663 Arhgap27 Bsg Gadd45b Rnf186 Vil1 Mal2 Csnk1e
Reg3g Smpd3 Txnrd1 Cyba Elf4 Cxadr Atrn Bhlhe40 AC168977.2 Lrg1 Kcnk5 Sp140l2 Mgat3 Gm20458 Zfp7 C1qtnf5 Pik3cd Fam107b Sp140 Nfkb2 Dclk1 Tgfbr2 Pkm Irx3 Sat1
Tmco4 Zdhhc13 Junb Tnfrsf12a Icam1 Ca13 Gpx2 Sp110 Irf1 Spns2 Mcm6 Ankrd50 Slc5a9 Cp Tlr3 Cdh1 Dtx3l Slc39a4 Cysrt1 Bak1 Prag1 Unc93b1 Pmepa1 Il10rb Cyp4f40
Anxa3 Pld1 Cdca7 Pdx1 Sppl2a Tnfsf10 Gm2619 Sdcbp2 Gmip Apobr Fabp1 Sik1 Tnfrsf11b Fosl2 Lbp Ctnnb1 Csprs Muc17 Oasl2 Slfn2 Tnip3 Pole Dhrs3 Themis3 Tacstd2
Ugt2b34 Nedd9 Dsg2 Gsdmc3 Egln3 Cd44 Runx1 Atg9b Tcirg1 Mmp14 Ahcy Plat Gm7609 Lamb3 Plxnb2 Gprc5a Cxcl15 Parp8 Fat1 Pld2 Epsti1 Ier5 Igfbp7 Cdc50b Per2
Padi2 Peg10 Ctss BC100530 Col25a1 Bcl3 Cyp2f2 Itga2 Ccdc148 Dnajc22 Mdfic Fam3c B3gnt3 Arl14 Kif12 Parp14 Psmb10 Slc60a1 Bace2 Bgn Plcg2 Cbr2 Elf3 Krt8 Jak3

Down-regulated or lower (250):
A4galt, Abcb6, Abhd14b, Acad8, Acadsb, Acrv1, Akap8l, Akt3, Aldh18a1, Aldh2, Aldh6a1, Aldh7a1, Anapc13, Ankrd24, Arfgap3, Arl3, Asns, Atf5, Atg13, Atp13a2, Atp5mf, Atp6v1c2, Axin2, Bcas3, Bcat2,
Bckdha, Bckdk, Bet1, Bhlha15, Bmpr1b, C1s2, Camsap3, Ccpg1, Cdk5rap3, Cdpf1, Clpp, Cnpy2, Col4a4, Cope, Copz2, Coq9, Cox4i1, Csad, Cyb5b, Dad1, Dbt, Ddrgk1, Dgcr6, Dnajb9, Dohh,
Dpm3, Dpp4, Dtnb, Eaf2, Edem2, Eef2k, Egf, Ehhadh, Ergic2, Erp44, Fam169a, Fam174b, Fam184a, Fbxo16, Fbxo21, Fcgbpl1, Fkbp2, Fpgs, Gars1, Gata3os, Gatd3a, Gcat, Gcdh, Get4, Gga2,
Gid4, Gk5, Gle1, Gm10163, Gm10177, Gm12876, Gm13123, Gm18348, Gm27218, Gm4149, Gm45038, Gm5148, Gm5874, Gm6055, Gm8199, Gm8730, Gm9625, Gm9726, Gnmt, Gpld1, Gpt2, Grk1, Gsdma, Gstz1, Hacd2,
Herpud1, Hoxb9, Ica1, Ift20, Il11ra1, Irs4, Itpk1, Jmjd8, Krtcap2, Kyat1, Kyat3, L2hgdh, Lamtor2, Larp1b, Larp4, Ldaf1, Lipe, Lman1, Lrrc3c, Macrod1, Magt1, Man1a, Mars1, Mccc2, Mcee,
Mdh1, Mien1, Mlxipl, Mme, Mmut, Mrgpra1, Mrgpra9, Mrps18a, Mthfd2, Mturn, Ncdn, Ndufa1, Ndufa7, Ndufb11, Nqo2, Nsmce3, Nudt22, Nxpe3, Oat, Ogfod2, Olfm1, Ormdl3, Paip2b, Pate9, Pcca,
Pccb, Pck2, Pex5, Pfdn5, Phf1, Plcb4, Plpp5, Pnpla8, Pomgnt1, Prdx6, Prdx6-ps2, Preb, Prlr, Prodh, Psat1, Psen2, Pttg1, Pycr2, Rab3d, Rabac1, Rcn1, Retsat, Rhbdd3, Rnf185, Rnf5,
Rorb, Rpl32, Rpl35a, Rpl37, Rpl41, Rpl9-ps7, Rps14, Rps21, Rps3a3, Sars1, Satb1, Sec61b, Selenos, Serf2, Serp1, Sgms2, Sgpp1, Sh3glb2, Slc22a1, Slc25a12, Slc25a23, Slc25a28, Slc25a29, Slc39a7, Slc5a3,
Slc7a4, Slc9a2, Slco4c1, Sod1, Spcs2, Spcs3, Sptb, Srek1, Srm, Srp54a, Srp9, Srpra, Ssr4, Stat5a, Sugp1, Suox, Syde2, Syne4, Tbx3, Tcta, Tent5c, Tesk2, Tfdp2, Tgm4, Timm17b,
Tlcd1, Tmed3, Tmem160, Tmem214, Tmem258, Tnfrsf19, Tpd52l1, Tpm3-rs7, Trabd, Tram1, Trmt9b, Tspyl2, Ttc38, Uba5, Ufl1, Uqcr11, Usp54, Wars1, Wdr45, Yif1b, Yipf2, Zcchc17, Zfp488, Zfp9, Zrsr2-ps1
